Set: BRD-K32235162
Species: Homo sapiens
Database: Harmonizome dataset LINCS L1000 CMAP Chemical Perturbation Consensus Signatures
Set type: small molecule perturbation
Association: gene-small molecule associations by differential expression of gene following small molecule perturbation
Measurement: gene expression by L1000 assay

Increased expression (223):
GPNMB, ESRP2, CSN1S1, LMO7, CCR5, CLASP2, POLR2G, ITGBL1, SLC35A1, C3AR1, TSG101, ALOX5, CYP2E1, ALG6, CLEC7A, GTF2H5, APH1B, DDHD2, PPP3CB, MPP1, TALDO1, CDC40, NAA50, COMP, HSP90B2P,
KYNU, BMI1, SNX2, CD38, BTK, CEL, FGF7, SRF, MS4A5, ITGB5, DSP, NAPG, UBE2W, PPP1R7, HLA-DMB, RAE1, COPS4, PRCP, NDUFA10, STAMBP, JAK2, CGREF1, EED, POLB, GSTM3,
RNF146, YIF1A, E2F6, LRRC15, CNKSR1, RRAGB, IGSF6, ZNHIT3, MAGEA8, LANCL1, TLR1, MALT1, STK25, PRUNE1, SPP1, RTF2, COX17, MYOM1, ATP2C1, GNB5, BCL2A1, ABCB6, CCR2, DGKB, ITIH2,
FTH1, SGCD, OR7E24, CCNB2, TRAPPC6A, ATP6V1A, MPL, KAT5, RRAGA, DLX5, MAD2L1, PTTG3P, ARHGEF9, GPR18, LMBRD1, ENPP1, FAU, ZFY, PASK, WNT2, VPS41, DHPS, PPP1R8, HINFP, CAT,
PRKAA2, INTS8, TMCO1, NSD3, TPD52L1, COL4A4, CABYR, FUCA1, GPR6, STMN1, SFRP4, KATNBL1, EVI2A, MLX, PSMD1, HMGCL, AGO4, WIPF2, GALNT3, HPS5, H2BC21, PKD1, S100A13, APOH, CISD1,
RFC4, POP4, PSMB1, IFI30, EIPR1, SMC4, METTL18, CUL4B, FPR1, TCAF1, FKBPL, LGR5, PTPN22, MIOS, NUP133, SELP, COMMD3, PEX13, HNMT, ENPP4, ATP5MF, DCTN3, EYA3, MED20, PAPSS1,
PLSCR1, PPM1H, DDX50, ATP6V0E1, STUM, UFSP2, ESD, APOM, IAPP, FOXA1, NAA11, RNF141, KRCC1, STK26, ANKRD46, ATP5MG, EFHC2, CEMIP, SEPTIN11, IRF6, MTFR1, KYAT3, NENF, PSMC6, DPF2,
RAG1, PDE4DIP, GRIA2, CD14, OBI1, PSMA6, FBXL2, PEX11B, ZBED5, PSMA4, APOA2, IFT46, MRPL48, RFX3, DLGAP2, BST1, PAX9, MBD5, SELENOP, MAD2L1BP, GK3, HSF2, FIRRM, PSTPIP2, PFN2,
ODC1, PIR, PDLIM3, POLR2B, KIAA0319, ZPBP, SAMD9, TMEM242, CCN3, RACGAP1, SAC3D1, MITF, GDI2, ZFP64, KCNA5, TIAL1, PHF8, PSMB4, IQCB1, ZMYM6, MMP12, GYPB, MANEA

Decreased expression (290):
OPRPN, KDM4B, KIF16B, SLC22A13, AGL, PHAF1, PGF, PRDM14, NT5M, COQ8B, CCDC70, SLC9A2, TRIM9, CDH5, ECE1, WNT1, SLC25A42, APOBR, RDH5, CAV2, ESRRB, CCNJL, ANGPT2, GALNT6, ETV3,
DENND2A, IL36R, CHRNA6, NR1H4, WBP4, SLC6A3, PIWIL2, TH, TCF7, OR2H2, EDN3, ARSA, ITGA7, RLBP1, SOX18, SPRY4, ALOX12B, QPCTL, RORB, EDN1, CLPP, HSD3B1, CRYBA4, CYP21A2, NYX,
DRD3, VIP, CATSPERG, TPI1, ADAMTSL2, RXRG, BAZ2A, DENND5B, CCDC85C, MBTD1, DBH, PFKFB1, CCR4, CA6, CST5, SYNJ2BP, A4GNT, GAL3ST1, CLDN11, SSTR1, ALLC, CCIN, SDHA, BPY2, PLXNB3,
MSI1, ADAMTS3, HGF, GPLD1, NCK2, PTPRZ1, ASTN2, FOXD3, SMR3A, UBTD1, KLK14, KDR, GPC4, IL17B, SLC75A1, SLC17A4, OSBPL7, CRHR2, ZNF667, SYNPO, ACVRL1, NFIB, NDOR1, CAPN15, EFHD2,
ZNF551, SULT1E1, MMRN2, CACNA1E, HTN1, NRG2, ARSF, SEMA3G, SIGIRR, EFCC1, HHLA1, CDC42EP1, ADAM11, RPL13P5, POLR1B, SHMT1, KRT1, GPR15, TNIP2, MCHR1, PPY2P, PRKN, RCVRN, TRABD, KLHL4,
RAPGEF3, SMIM14, POLR3G, CNIH3, PCDHGA1, MBOAT7, TMEFF1, GRM2, P2RY4, SLC2A11, FZD2, LRRC3, FBN2, EPHB3, KCTD3, USB1, TLX2, C1orf56, TNFRSF4, SPRY2, ST6GALNAC4, SEMA6A, SULT1B1, PTH, SMR3B,
TTPAL, SGCE, NPY2R, PTCH1, NCOR2, POU5F1P3, FLT1, FGF4, KLK15, RIN3, HELLS, SARDH, PDGFD, ATP8B3, HBE1, CASKIN2, TPH1, ZNF160, FRMPD1, SLC19A3, NPPC, RYR1, CHSY1, S100A11, HAUS2,
ERN2, DAGLA, NETO2, EDNRB, CRYBB1, RGS5, GPR50, DPYSL2, PIGR, LHX2, CYP17A1, HTN3, ARAP3, LDLR, RAPGEF5, EEF1D, SCNN1B, ERC2, ARR3, WWTR1, ATP8B1, LONP1, FXYD2, DOT1L, MTNR1B,
PKP2, APBA3, ANGPTL7, CTNND2, HOXB1, NR4A2, GUSBP3, ARHGEF40, CHRND, CDHR5, TIE1, MVK, NES, REL, SLC8B1, LORICRIN, STEAP1B, BCOR, PLAT, POU2F1, XRCC2, TBR1, SHB, AQP8, CRABP2,
DRD4, PTPRE, CYTH4, JPT1, HSPA12A, SLC4A8, LETM1, NXPE4, OR7A10, LOXL3, PEG10, UFM1, PMVK, CAMK4, UBQLN4, MICALL1, LTB4R, GOLPH3, RFNG, PGS1, BTNL8, ACE, SDC3, SRPX, KCNE1,
SLC26A1, PITPNM3, ZNF384, SCN11A, GPR12, CLDN14, TRAF3IP3, RSPH6A, ZFHX4, CHST5, RRAD, MPZ, NRIP2, ANGPTL4, INPP5K, SIX6, DHRS2, PTTG2, LIG3, VEZT, SLC6A7, SEC14L4, CAPN5, NPIPB3, FABP7,
SAP30BP, MYH15, ROBO4, MED13, AIRE, GBX1, RGS12, ZNF573, GNL3L, TLE5, NUP210, OR2C1, TAB1, ZNF721, TNR
